Gene set: Amanitin
Species: Homo sapiens
Database: Enrichr library LINCS L1000 Chem Pert Consensus Sigs
Set type: genes differentially expressed after treatment with a drug or compound
Resource: https://maayanlab.cloud/sigcom-lincs/#/Download

Up-regulated or higher (245):
ADAM9 ADD3 ADGRF5 ADH1B ADIPOR1 AGR2 AGTPBP1 AIDA AKR1C1 AKR1C2 ALCAM ALDH1A1 ALDH5A1 ALOX5 AOC3 APLP2 APOBEC3G APOD ARPP19 ASPH ATP10D ATP2B4 AXL BBIP1 BCHE
BNIP3L BSG C1QTNF3 C4BPA CA12 CACNA2D2 CCL20 CCL5 CD164 CD302 CD44 CD46 CD55 CD9 CEACAM6 CERS6 CFH CFI CILP CLCN3 CLEC11A CLIC5 CMPK1 COG5 COL1A2
COL5A2 COL6A3 COLEC12 CP CPD CTSH CTTN CYB5A CYP4B1 DCAF6 DDOST DGLUCY DMBT1 DMTF1 DMXL2 DNAJC10 DNM1 DNM1L DSE DST DVL3 DYNLT3 E2F2 EGF EGFL6
EIF2S3 EIF5A ENO2 ERGIC2 ERLIN2 EVL FABP4 FABP6 FAM3C FGF13 FGG FKBP11 FKBP14 FN1 FOLR1 FST FSTL1 FXYD3 GALNT12 GBE1 GDE1 GNG10 GNPTAB GNS GOLGA8A
GOLGA8H GREM1 GSTA1 GSTA4 GSTM2 GULP1 HGF HMGA2 HNRNPA3 IFI44L IFI6 IFITM1 IFITM2 IFT57 IGFBP2 IL13RA2 INPP5F ITGA4 ITGAV ITM2C KCNJ15 KLHL2 LAMC1 LAMP3 LANCL1
LDOC1 LEF1 LIMS1 LOXL1 LPCAT1 LPXN LRRFIP1 LTBP1 MAGEA3 MAGEA6 MAGED1 MAGT1 MAOA MAPK1 MFAP2 MLF1 MLPH MMD MOXD1 MSRB2 MYL12A MYO1B NDN NETO2 NID1
NPIPB3 NRP1 NSF NT5E NTS NYNRIN OGT OPN3 OSMR OVGP1 P4HA1 PCYOX1 PDE10A PDE8A PDIA5 PEG3 PHKA1 PHKB PHTF2 PILRB PLA1A PON3 PPARG PPP2R5C PRAME
PRCP PRKAR2B PROS1 PXDN RAP1GAP RECK RHOBTB3 RNF11 ROBO1 RPS5 RPS6KA3 SCG5 SCGB1A1 SCNN1A SCPEP1 SEC23A SEL1L3 SEMA3A SEMA3C SERPINA3 SERPINE2 SERPINF1 SFTPA2 SFTPB SFTPC
SFTPD SH3BGRL SKP1 SLC15A2 SLC35A3 SLC39A8 SLC6A15 SMYD3 SNX1 SRD5A1 SRPX SRPX2 STEAP1 STK10 STK39 SULT1C2 TCTN1 TFPI TGFBI TGM2 THBS2 TIA1 TMEM123 TMEM14B TMEM45A
TMEM50B TMSB15A TNNC1 TNNT1 TRPM4 TSPAN13 TSPAN31 TSPAN6 TSPAN7 TSPAN8 TTC3 TUSC3 TXNDC15 UBE2E3 USP34 UXS1 VPS13C WASF3 WIF1 WSB2

Down-regulated or lower (247):
TRIB3, PUF60, CDCA4, WEE1, SLC30A1, IMP3, SPRY2, CKS2, BHLHE41, AMOTL2, KRT15, TIMM22, TRPS1, FEM1C, KEAP1, DNAJB1, UBE2S, CDC25A, BHLHE40, RND3, ADAMTS5, EGR1, LMO4, MRPS30, TICAM1,
TIPARP, DUSP5, JUN, TOB2, ARID5B, SPATA2L, SF3B4, NGDN, TSC22D1, PROM1, NOTCH1, OSER1, RNF19B, BAG3, NXT1, KLF9, TRIB1, WDR74, NOP56, AVPI1, FEN1, HOXA5, SLC3A2, TRIP6, NAT1,
PLAGL2, PPP1R15A, BTG2, MUC16, SMAD7, KRT5, GRWD1, LSM6, KANK1, AURKA, IER5, ADO, GADD45A, FOSL1, KAZN, BAG5, SMAD1, CA2, BTG1, JMJD6, TRAPPC3, ARHGEF3, CEBPD, CDC20, RHOB,
HSPA1A, GLDC, ERF, NET1, DDIT4, EGR2, TOB1, ZNF185, PLK1, KLF6, MRM3, SERTAD2, KLHL9, SLC38A2, FAM107A, CLP1, MAFF, COQ8A, HES1, RPP38, UTP14A, PXDC1, MYC, ZNF574, MAFB,
KRT17, ID4, CD83, PELI1, S100A8, TUBB4B, RRS1, CDC42EP4, TLE1, MRPS2, TIPIN, PPM1D, SCAND1, CXCL13, EED, TMEM11, CDC42EP1, DEFB1, EAPP, FOS, CEBPG, CCNA2, MAMLD1, RBM15, HSPA8,
MARCKS, ATF3, SERTAD3, PLPP3, LTF, FRAT2, AHNAK2, SUV39H1, FOSB, GTSE1, XBP1, PPIF, KRT14, KLF2, VPS37B, ID1, CDKN1B, NFIL3, ZFP36L2, VAV3, KRT16, RAE1, EFNB2, GEMIN4, ELF1,
HNRNPA0, NFKBIA, KLHL21, CDK7, PTX3, APOLD1, BMP4, TGIF1, SFN, FOXC1, ZFP36L1, IRS2, DKK1, NUP62, CBFA2T3, ZFP36, PARP2, ZC3H4, IRX5, TIMM9, ZCCHC2, PCNA, EPHA3, TFAP2A, ADNP,
CCDC59, DSP, IER3, KLF10, LMNA, CDKN1A, SESN1, GBP2, SIK1, SLC7A5, TAF5, DNAJA1, TRAF4, CTCF, ARL4A, GABRP, KLK6, PRPF19, YTHDF1, KLF4, TRIM29, ERBB2, CCNF, CEBPB, ID2,
TUFT1, UBE2C, PITX1, GADD45B, NR4A2, JUND, CRIP1, IRF1, RAP2B, MED17, DDIT3, NR4A1, KLK10, LAGE3, DUSP2, UMPS, IER2, PLK2, CCDC86, PLEKHF2, AURKB, PPFIBP2, MCL1, PSRC1, SOX9,
FOSL2, FABP7, TSC22D2, SGK1, SAP30, PMP2, MAP7, CDKN2AIP, SPRY1, JUNB, CXCL14, ZFAND5, SLC1A3, GPER1, GTF2B, TMEM70, GATAD2A, CBLL1, PER2, RGS2, HMOX1, APEX1
